# BAY-11-7085

Organism: Homo sapiens
Source: Harmonizome dataset LINCS L1000 CMAP Chemical Perturbation Consensus Signatures
Set type: small molecule perturbation
Association: gene-small molecule associations by differential expression of gene following small molecule perturbation
Measurement: gene expression by L1000 assay

Increased expression (235):
EGR1, KLF10, F2RL1, IER5, PHLDA2, IER3, GADD45B, NAMPT, NFKBIE, FOSL1, MAP2K3, TSC22D2, DUSP7, MYC, KLHL21, SNRK, DUSP5, TRIB1, BCL10, EHD4, RAB11FIP5, PHLDA1, TNFRSF12A, MAP2K4, ISG20L2,
SLC25A37, MAFG, CDKN1A, NAA16, NR4A1, PNP, URB2, PELI1, CHD1, AEN, INAVA, CHSY1, TOP1, UPP1, PTPRE, YRDC, ERG, PPP1R15A, PLEKHM1, DNAJB1, EPHA2, IL1B, MIR22HG, MEF2A, KCMF1,
HSPA6, MAFF, TICAM1, RORA, TPT1, HECA, TUFT1, SERTAD2, SLC22A2, OSBPL2, CDK17, PLAU, JUNB, TNFAIP3, OCRL, FGFBP1, SMOX, GRPEL1, DYRK3, RAP2B, SIK1, NDEL1, JMJD1C, ZNF408, FOSL2,
SPRY4, IL1A, AHSP, AGO2, PDGFA, RPS27A, ZNF593, PLAUR, NR4A3, NUP58, HSPH1, NOL3, BMAL1, PAWR, UCHL3, CDC42EP2, LDLR, R3HDM4, NOP2, TCF7L2, TNFRSF10B, PPP2R2A, KCNK1, BACH1, RCL1,
SH2B3, FBXL14, HMGCS1, TRMT61A, ZNF473, ADM, VPS37B, MAST4, TUT7, ZNF189, LONRF3, HBEGF, TXNRD1, TSPYL1, IFRD1, HMOX1, GDF15, ALDH1A3, CYP27B1, C3orf52, PDLIM5, IER2, GJB3, CEBPB, LIF,
MAP3K13, ATG101, AKIRIN1, UGDH, EIF1AX, EPB42, CA6, NEDD9, SLC28A3, CYP51A1, LGALS3, GLRX, PRDX2, GTPBP4, WWTR1, DDX21, FOS, SLC66A2, GNL3, ATP6V0A2, IPPK, POLR1D, CAPRIN2, OTUD4, CLCF1,
OSBPL10, PLK2, DNAJC6, GPR4, DUSP6, ARF6, PRMT2IP, PRDM1, CHIC2, CDC42EP3, N4BP1, HYAL4, RAPGEF4, POP7, MTMR9, THBD, DUSP8, NT5C2, AKAP17A, EGR2, FOXO3, ENOX1, GEM, SRPK1, KDM6B,
NECAB2, TSPAN14, SLC20A1, PLK3, GPRASP1, WDR43, ALOXE3, NOP56, SNAI1, TAF4B, C1QTNF3, PRKRIP1, RNF6, BCL2L1, ZNF696, UQCRH, TWNK, RUNDC3B, SYT1, CSGALNACT2, JAG1, BYSL, DDX10, MED17, SLC25A32,
PPM1D, CD93, ANXA5, PLXNA2, RRP12, CBLL1, PPM1A, ALKBH1, CDR2, CREB5, TIGAR, ISCA1, DMTN, AIRE, FKBP11, ZNF143, CAVIN3, AVPI1, ARHGAP26, ZNF710, BIN3, TGFA, TFB2M, MICAL2, DDA1,
SNCA, MAFB, GFPT1, SKIL, ZNF8, NOP14, MCL1, PMS2P3, DOCK4, EGR3

Decreased expression (246):
TPX2, RAB13, CENPF, KIF20A, LMNB1, TAFAZZIN, BUB1B, ASPM, BUB1, PSRC1, ZMYM3, PCDHGB6, PRORP, COG4, IGFBP5, NAA11, CDCA8, UFSP2, NTS, HAUS4, PIWIL1, SPAG7, BIRC5, NDUFAF5, ESPL1,
ACTR1B, HLTF, PROS1, COA1, HMGCL, H2BC17, RNASE1, BRD3OS, PCDHA2, IK, KIFC1, CEP250, FASTK, GSTM4, TROAP, SLC25A21, HMGB3, SAMSN1, SH2D2A, KDM1A, DNM1, TOP2A, CNTRL, B4GAT1, PDHB,
PCK2, NR1H3, SNX13, PSMB6, SCN9A, THYN1, VPS35L, KIF11, KIF15, PRKAG1, GATD3, ABCA3, CCHCR1, USP21, AGPAT1, PHF10, CAND2, PFDN5, FUZ, H2AC13, H2BC9, ARHGAP11A, RNF32, ACTMAP, GLT8D1,
MSX2, ICMT, ANXA6, NAGA, SPAG5, MAGED2, GAGE1, MPL, DGLUCY, CLEC4M, HARS2, MTR, UXT, C14orf93, ECH1, H1-5, ERCC5, NIPSNAP2, DCAF1, MARCHF1, GSTK1, IRAK4, CDCA3, SLC29A2, PEF1,
PSMB1, HPF1, NUCKS1, ZBED5, MRTFB, UNC13B, PEX19, RPA2, H2BC3, OLFM1, REPIN1, TBC1D5, PDS5A, TYMS, MXD3, GALT, KIF4A, SSB, HSDL2, LARP7, SLC25A20, LRRC31, NFS1, LINC00588, GRIK2,
PRSS21, TSPO, FOXL2, TBCB, H2BC14, NEK1, SNX17, COQ3, KDM3B, ECI2, TRPC4AP, BCKDHA, POLA2, EIF2B5, METTL17, DPY19L1, LIG1, ELP4, PPA2, NDUFA10, NUDCD3, FAM3A, VAMP4, FBN1, MEP1B,
MAP2K6, HMMR, USP49, FKBP9, ZNF80, HTATSF1, VPS39, APOBEC3G, UBE2I, CCNB1, ACAD10, MAGEA8, SLC35E2B, RMND5B, CFAP68, ARHGAP28, CDH17, SAGE1, ETFB, CLEC2B, ECI1, VPS45, DCTN2, MAP3K12, ENTREP3,
PTTG1, IL12B, NTRK2, SEPTIN11, ZNF702P, DECR1, DEPDC1, TNNT1, EXOC2, PSG5, SLC35A1, H1-2, DDHD2, TMEM39B, DDX23, VBP1, NCAPH, MED1, SMARCAL1, CPS1, CD72, TASOR, ADAM28, TSC2, C1QB,
CCR5, MKS1, SUPT16H, PTPRF, GPR63, C2, ALCAM, H2BC21, FANCA, CCS, FAM114A1, MAPKAP1, CYP4F12, MARCO, SLC25A1, GBE1, ATAD5, COL1A1, ISYNA1, DNAL4, IGFBP4, SLC6A16, PPP2R5A, DDX1, SPC25,
ZNF214, POLR1F, WNT2B, MTHFR, CDK5, DCTN3, SPO11, LYVE1, H1-4, NDUFB2, GTSE1, ACSM3, NF1, IMPG2, CD226, CCDC71, TAS2R14, GSE1, ZDHHC3, PTPRC, GRHPR
